Osimertinib (mesylate)_SW 900
Homo sapiens, Harmonizome dataset Tahoe Therapeutics Tahoe 100M Perturbation Atlas

Osimertinib (mesylate) perturbation in SW 900 cell line (Tahoe Therapeutics)

Set type: drug perturbation
Association: gene-drug perturbation associations by differential expression of gene following drug perturbation
Measurement: gene expression by RNA-seq

Increased expression (100):
- FTH1 (ferritin heavy chain 1)
- CYP1B1 (cytochrome P450 family 1 subfamily B member 1)
- PTMA (prothymosin alpha)
- HSPA5 (heat shock protein family A (Hsp70) member 5)
- FTL (ferritin light chain)
- TMSB4X (thymosin beta 4 X-linked)
- SFTPA2 (surfactant protein A2)
- TMSB10 (thymosin beta 10)
- CANX (calnexin)
- HSP90B1 (heat shock protein 90 beta family member 1)
- CALR (calreticulin)
- RBPJ (recombination signal binding protein for immunoglobulin kappa J region)
- HILPDA (hypoxia inducible lipid droplet associated)
- PLIN2 (perilipin 2)
- BHLHE40 (basic helix-loop-helix family member e40)
- RPL35A (ribosomal protein L35a)
- B2M (beta-2-microglobulin)
- RACK1 (receptor for activated C kinase 1)
- HSP90AB1 (heat shock protein 90 alpha family class B member 1)
- CXCL8 (C-X-C motif chemokine ligand 8)
- KDM3A (lysine demethylase 3A)
- RNF145 (ring finger protein 145)
- DDIT4 (DNA damage inducible transcript 4)
- SCD (stearoyl-CoA desaturase)
- TPI1 (triosephosphate isomerase 1)
- HMGB3 (high mobility group box 3)
- RPL37A (ribosomal protein L37a)
- VIM (vimentin)
- HLA-B (major histocompatibility complex, class I, B)
- TCIM (transcriptional and immune response regulator)
- TMED9 (transmembrane p24 trafficking protein 9)
- RPS27 (ribosomal protein S27)
- RPL23 (ribosomal protein L23)
- LGALS1 (galectin 1)
- CTSB (cathepsin B)
- EEF2 (eukaryotic translation elongation factor 2)
- S100A6 (S100 calcium binding protein A6)
- RPL26 (ribosomal protein L26)
- RPLP1 (ribosomal protein lateral stalk subunit P1)
- BASP1 (brain abundant membrane attached signal protein 1)
- RPS3 (ribosomal protein S3)
- HNRNPH1 (heterogeneous nuclear ribonucleoprotein H1)
- PGK1 (phosphoglycerate kinase 1)
- IGFBP3 (insulin like growth factor binding protein 3)
- RPS19 (ribosomal protein S19)
- SOX4 (SRY-box transcription factor 4)
- H1-0 (H1.0 linker histone)
- RPS8 (ribosomal protein S8)
- HLA-A (major histocompatibility complex, class I, A)
- RPL12 (ribosomal protein L12)
- PPP1R15A (protein phosphatase 1 regulatory subunit 15A)
- FDPS (farnesyl diphosphate synthase)
- ZFP36L1 (ZFP36 like 1 zinc finger CCCH-type)
- WDR43 (WD repeat domain 43)
- CIB1 (calcium and integrin binding 1)
- SUPT5H (SPT5 homolog, DSIF elongation factor subunit)
- RPL31 (ribosomal protein L31)
- HNRNPU (heterogeneous nuclear ribonucleoprotein U)
- IFI27 (interferon alpha inducible protein 27)
- RPL37 (ribosomal protein L37)
- EIF1 (eukaryotic translation initiation factor 1)
- RPL36 (ribosomal protein L36)
- RPS14 (ribosomal protein S14)
- PDIA6 (protein disulfide isomerase family A member 6)
- YBX1 (Y-box binding protein 1)
- SQSTM1 (sequestosome 1)
- RPL36AL (ribosomal protein L36a like)
- PELO (pelota mRNA surveillance and ribosome rescue factor)
- RAD21 (RAD21 cohesin complex component)
- TPT1 (tumor protein, translationally-controlled 1)
- ENO1 (enolase 1)
- PIM3 (Pim-3 proto-oncogene, serine/threonine kinase)
- FAM13A (family with sequence similarity 13 member A)
- FOS (Fos proto-oncogene, AP-1 transcription factor subunit)
- LOC102724023 (glutamine amidotransferase class 1 domain containing 3B)
- MLEC (malectin)
- MKNK2 (MAPK interacting serine/threonine kinase 2)
- AHNAK2 (AHNAK nucleoprotein 2)
- SEC61G (SEC61 translocon subunit gamma)
- CST3 (cystatin C)
- STC2 (stanniocalcin 2)
- SRRM2 (serine/arginine repetitive matrix 2)
- INSIG2 (insulin induced gene 2)
- ZC3H15 (zinc finger CCCH-type containing 15)
- SF3B2 (splicing factor 3b subunit 2)
- COXFA4L3 (cytochrome c oxidase associated subunit FA4L3)
- TOMM20 (translocase of outer mitochondrial membrane 20)
- ENO2 (enolase 2)
- ATF4 (activating transcription factor 4)
- RAB7A (RAB7A, member RAS oncogene family)
- LMAN1 (lectin, mannose binding 1)
- ADM (adrenomedullin)
- MT2A (metallothionein 2A)
- FAM162A (family with sequence similarity 162 member A)
- RPS7 (ribosomal protein S7)
- ADIPOR2 (adiponectin receptor 2)
- CREBRF (CREB3 regulatory factor)
- RPS27A (ribosomal protein S27a)
- PJA2 (praja ring finger ubiquitin ligase 2)
- NDUFB8 (NADH:ubiquinone oxidoreductase subunit B8)

Decreased expression (100):
- GAPDH (glyceraldehyde-3-phosphate dehydrogenase)
- ITGA2 (integrin subunit alpha 2)
- FNDC3B (fibronectin type III domain containing 3B)
- NRG1 (neuregulin 1)
- ASPH (aspartate beta-hydroxylase)
- GBE1 (1,4-alpha-glucan branching enzyme 1)
- HMGA2 (high mobility group AT-hook 2)
- DCBLD2 (discoidin, CUB and LCCL domain containing 2)
- EXT1 (exostosin glycosyltransferase 1)
- TRIO (trio Rho guanine nucleotide exchange factor)
- EFNA5 (ephrin A5)
- NDRG1 (N-myc downstream regulated 1)
- TMEM156 (transmembrane protein 156)
- FN1 (fibronectin 1)
- GLIS3 (GLIS family zinc finger 3)
- PTK2 (protein tyrosine kinase 2)
- SMYD3 (SET and MYND domain containing 3)
- CENPF (centromere protein F)
- SMAD3 (SMAD family member 3)
- ITGA1 (integrin subunit alpha 1)
- TAS2R14 (taste 2 receptor member 14)
- DOCK5 (dedicator of cytokinesis 5)
- MBD5 (methyl-CpG binding domain protein 5)
- NRP1 (neuropilin 1)
- AGAP1 (ArfGAP with GTPase domain, ankyrin repeat and PH domain 1)
- OSMR (oncostatin M receptor)
- DST (dystonin)
- NAMPT (nicotinamide phosphoribosyltransferase)
- HIVEP2 (HIVEP zinc finger 2)
- PDE4D (phosphodiesterase 4D)
- JMJD1C (jumonji domain containing 1C)
- MAML2 (mastermind like transcriptional coactivator 2)
- GPC6 (glypican 6)
- ASPM (assembly factor for spindle microtubules)
- IL6ST (interleukin 6 cytokine family signal transducer)
- MCTP2 (multiple C2 and transmembrane domain containing 2)
- ATXN1 (ataxin 1)
- FNBP1 (formin binding protein 1)
- CDCP1 (CUB domain containing protein 1)
- PHLDA1 (pleckstrin homology like domain family A member 1)
- ZBTB20 (zinc finger and BTB domain containing 20)
- LRMDA (leucine rich melanocyte differentiation associated)
- LOXL2 (lysyl oxidase like 2)
- SVIL (supervillin)
- HIPK2 (homeodomain interacting protein kinase 2)
- FOXP1 (forkhead box P1)
- MAP1B (microtubule associated protein 1B)
- APBB2 (amyloid beta precursor protein binding family B member 2)
- ATP2B1 (ATPase plasma membrane Ca2+ transporting 1)
- AHR (aryl hydrocarbon receptor)
- VCL (vinculin)
- VPS13B (vacuolar protein sorting 13 homolog B)
- MKLN1 (muskelin 1)
- ETV6 (ETS variant transcription factor 6)
- NAV2 (neuron navigator 2)
- NRIP1 (nuclear receptor interacting protein 1)
- SEPTIN9 (septin 9)
- RUNX1 (RUNX family transcription factor 1)
- USP34 (ubiquitin specific peptidase 34)
- MAP4K4 (mitogen-activated protein kinase kinase kinase kinase 4)
- KCNMA1 (potassium calcium-activated channel subfamily M alpha 1)
- HERC4 (HECT and RLD domain containing E3 ubiquitin protein ligase 4)
- ZC3HAV1 (zinc finger CCCH-type containing, antiviral 1)
- ZSWIM6 (zinc finger SWIM-type containing 6)
- PRKCA (protein kinase C alpha)
- KMT2E (lysine methyltransferase 2E (inactive))
- EXOC4 (exocyst complex component 4)
- FRY (FRY microtubule binding protein)
- PLEKHA5 (pleckstrin homology domain containing A5)
- RAD51B (RAD51 paralog B)
- APLP2 (amyloid beta precursor like protein 2)
- GRB10 (growth factor receptor bound protein 10)
- RTN4 (reticulon 4)
- HNRNPA2B1 (heterogeneous nuclear ribonucleoprotein A2/B1)
- POTEF (POTE ankyrin domain family member F)
- RERE (arginine-glutamic acid dipeptide repeats)
- CDC42BPA (CDC42 binding protein kinase alpha)
- GALNT2 (polypeptide N-acetylgalactosaminyltransferase 2)
- CLTC (clathrin heavy chain)
- NPAS2 (neuronal PAS domain protein 2)
- TMEM165 (transmembrane protein 165)
- ELL2 (elongation factor for RNA polymerase II 2)
- ASAP1 (ArfGAP with SH3 domain, ankyrin repeat and PH domain 1)
- DENND5B (DENN domain containing 5B)
- MAP3K5 (mitogen-activated protein kinase kinase kinase 5)
- ZC3H12C (zinc finger CCCH-type containing 12C)
- PKM (pyruvate kinase M1/2)
- BABAM2 (BRISC and BRCA1 A complex member 2)
- BPTF (bromodomain PHD finger transcription factor)
- YWHAZ (tyrosine 3-monooxygenase/tryptophan 5-monooxygenase activation protein zeta)
- P4HB (prolyl 4-hydroxylase subunit beta)
- BAZ2B (bromodomain adjacent to zinc finger domain 2B)
- PARD3 (par-3 family cell polarity regulator)
- ZMYND8 (zinc finger MYND-type containing 8)
- TTC28 (tetratricopeptide repeat domain 28)
- RANBP17 (RAN binding protein 17)
- ASH1L (ASH1 like histone lysine methyltransferase)
- IMMP2L (inner mitochondrial membrane peptidase subunit 2)
- VEGFC (vascular endothelial growth factor C)
- RABGAP1L (RAB GTPase activating protein 1 like)
